Organism: Homo sapiens
Source: CM4AI KOLF21J CRISPRi Gene Perturbation Atlas, Harmonizome

Up-regulated genes (204):
ACER1, ACKR2, ACTL8, ADAMTSL3, ADORA2A, ADRA1B, AGXT2, AKR1B10, ALX4, APOBEC3A, APOC2, ARL5C, ART1, ATOH1, ATOH7, AVPR1B, BCAM, BSPH1, C1QTNF1, C5orf15, C5orf46, C6orf118, CABCOCO1, CCDC18, CCDC27,
CCL5, CCNT2, CD1D, CELA2A, CENPC, CEP295NL, CER1, CFAP299, CFAP418, CFAP97D2, CHRDL2, CIMAP1C, CIMIP6, CLEC14A, CLEC17A, CLTC, CMPK2, CNN2, COPZ2, COX6A2, CPN2, CRYZL2P-SEC16B, CSAG1, CT55, CYP2C18,
DAND5, DDX21, DIP2A, DLGAP2, DNA2, DOK2, DQX1, DRC8, DSPP, EFCAB3, EIF4A1, EIF4G1, ELAVL4, EME2, ENTHD1, FAM167A, FCN3, FGD2, FITM1, FOXJ1, FOXP4, GALK1, GAS2L2, GATC, GGT5,
GIMAP5, GJD4, GMNC, GOLGA6A, GPBAR1, GPD1, GRAP2, GYPB, HBG1, HHIPL2, HTR4, IFIT1B, IQCK, IRF2BP1, KBTBD4, KCNA5, KCNE1, KCNE4, KCNK4, KIAA0040, KIAA1755, KL, KLHL22, KLK15, KMO,
KRTAP3-2, LBHD2, LDHAL6A, LHX3, LITAFD, LRTM2, LTAP1, LY9, MAGEA8, MAGED4B, MAJIN, MEFV, MGAT4D, MRC1, MT1A, MTA1, MTHFSD, MTTP, MUC6, MYBPC3, NAA60, NCR3, NEIL3, NEK3, NGB,
NKX6-2, NQO1, NT5C3B, NT5DC4, OAZ3, OLFM4, OLFML1, OPRM1, OR13A1, OR1C1, OXGR1, PAWR, PAX5, PCDHGB4, PCDHGC4, PCDHGC5, PDP2, PGD, PIGR, PIP4K2A, PPIL4, PPM1F, PRELID1, PRG4, PRSS38,
PTP4A3, PTPRH, RAB41, RASSF4, RGS18, RHAG, RICTOR, RIDA, RND2, RRP1, RSPO1, S100A2, S100A3, S100Z, SERINC4, SH3GLB2, SLC17A3, SLC22A16, SLC6A19, SLFN14, SLIT1, SLX1A, SPDYE8, SRGN, SRPK3,
SSMEM1, TACR2, TARDBP, TBC1D28, TCF21, THBD, THTPA, TLE7, TMC2, TMEM14C, TMEM52B, TNFRSF13B, TRPV1, TRPV3, TSPAN4, TWF1, TXLNB, UBL4A, UNC80, UVSSA, VMA21, VWA5B2, WDR18, WNT8B, ZNF132,
ZNF575, ZNF771, ZNF879, ZSWIM7

Silenced gene: TNKS2
